CRCGN015_MCF10A.WT.HP_24H:B23
Homo sapiens, Harmonizome dataset Carcinogenome Chemical Perturbation Carcinogenicity Signatures

5-(4-{2-[methyl(2-pyridinyl)amino]ethoxy}benzyl)-1,3-thiazolidine-2,4-dione 34.95 um perturbation at 24 h in MCF10A.WT.HP (Carcinogenome)

Set type: small molecule perturbation
Association: gene-small molecule perturbation associations by differential expression of gene following small molecule perturbation
Measurement: gene expression by L1000 assay

Increased expression (31):
- SLC25A13 (solute carrier family 25 member 13)
- MSRA (methionine sulfoxide reductase A)
- SSBP2 (single stranded DNA binding protein 2)
- SQOR (sulfide quinone oxidoreductase)
- PNKP (polynucleotide kinase 3'-phosphatase)
- TBPL1 (TATA-box binding protein like 1)
- EGR1 (early growth response 1)
- HMGA2 (high mobility group AT-hook 2)
- COMP (cartilage oligomeric matrix protein)
- GSK3B (glycogen synthase kinase 3 beta)
- MFHAS1 (multifunctional ROCO family signaling regulator 1)
- KDM5A (lysine demethylase 5A)
- AGL (amylo-alpha-1,6-glucosidase and 4-alpha-glucanotransferase)
- SYNGAP1 (synaptic Ras GTPase activating protein 1)
- MOK (MOK protein kinase)
- DVL1 (dishevelled segment polarity protein 1)
- CNRIP1 (cannabinoid receptor interacting protein 1)
- DRAP1 (DR1 associated protein 1)
- FHOD1 (formin homology 2 domain containing 1)
- CENPB (centromere protein B)
- DUSP6 (dual specificity phosphatase 6)
- POLG2 (DNA polymerase gamma 2, accessory subunit)
- SSH1 (slingshot protein phosphatase 1)
- AKT1 (AKT serine/threonine kinase 1)
- EVL (Enah/Vasp-like)
- NPM3 (nucleophosmin/nucleoplasmin 3)
- UBA1 (ubiquitin like modifier activating enzyme 1)
- MLPH (melanophilin)
- CTNNBIP1 (catenin beta interacting protein 1)
- EGR3 (early growth response 3)
- RPIA (ribose 5-phosphate isomerase A)

Decreased expression (38):
HOXA5, COG7, FAIM, UFM1, PIK3C2B, REEP5, PRR15L, ALDOC, MSMO1, GADD45B, HERC6, BAG1, YARS2, ZNF426, DNAJB1, CD81, RBM34, DNM1L, CREG1, UNC119B, BNIP3L, ARID4B, TMBIM4, GNG3, ACTR8,
DENND5B, SCGB1D1, POLR3E, TNFRSF10D, ZNF268, IFRD2, ATF7IP2, CCL4, SKAP2, PTPRR, ADRB2, IDH1, UBFD1
